Organism: Homo sapiens
Source: Enrichr library L1000 Kinase and GPCR Perturbations
Set type: genes differentially expressed after knockdown, knockout, mutation or overexpression of the named gene
Resource: https://clue.io/

Up-regulated or higher (300):
RMND5A CREB1 BTNL2 APOBEC3F ZNF174 TNP2 RALGAPA1 ASIC2 MGAT5 CSNK1G1 NTN1 USP2 LMO1 GRK1 OR7E19P PRPS1L1 LRIT1 IRS4 TUBA8 ZNF214 HRK PFKFB4 PTK2B ARR3 ISG20L2
SLC6A2 RCVRN DTNB UBAP2L SSBP2 NYX STK4 TEF MLNR CC2D2B SACK1E GPR32 DDX25 ZPR1P1 LILRA5 RORB MAP2K5 BEAN1 KRT33B KAZN GTF3C5 GRK4 PRMT8 PRDM8 CCDC93
TREH FAM120A SCTR ZNF276 GSG1 CEACAM3 OSBPL7 ZBTB7A RBM5 RS1 KDM4D MYH15 FCGR1A CBX2 TLX3 CDKL5 GPR37L1 KCNJ10 FOXD3 RASAL2 KLHL35 GCGR MYH14 ECE2 DUS2
TP53AIP1 KRTAP1-3 MAPK8IP1 LPAL2 EFNA2 GRM7 CTAGE1 NFKB2 SLC22A13 NCOR2 HES2 ZNF324B ZNF391 BPY2 KMT2D CAMSAP1 PAPPA2 ALLC SIRT4 AP3B2 DPY19L1P1 HCRTR1 QTGAL CTAGE11P RPL37
ETV2 POU2F2 UBQLN3 KRTAP5-9 TMLHE DRD3 EDN2 DNAH17 MAFK RBM12B-AS1 NR2C2 UBXN4 ADRA1D ACTL6B LGALS13 CPLANE1 NPBWR2 C22orf31 OBSCN SSTR1 ZNF197 UPK2 APOL5 POU4F3 LRRN2
DHX34 FGF8 SLCO5A1 CDK13 MTRF1 PRX MBL1P DHX9 OPN1SW CCAR2 DVL2 AANAT PYGO1 DKFZP434C153 PPP1R37 BMP15 CALCR PDHA2 RDH8 KIR3DX1 PAX7 WNT3 ST8SIA2 SNED1 SETD2
CFAP46 SOX14 RPL7 TNNI3K GRIN2C MROH7 KIF25-AS1 ZNF84 RLBP1 IFT54 GRIK1 RGS12 USP27X ATP8B3 SMG6 SNAP25 CDKN2A-AS1 PRDM16 ADRB1 CHRNA4 SYN1 NEUROG3 POM121L2 OTUD7B PRSS50
AP4E1 EHMT1 ZBTB7C KIF1A CRHR2 IRGC RPL28 TSBP1 SCNN1B ZBTB3 TPRA1 HOXD12 ADARB2 DYRK1A ATXN3L H2BC11 ZNF442 TTTY14 CLDN14 SCRT1 TRIM3 OR10H2 TSSK1B RXFP3 POU6F2
GPATCH1 PFKFB1 LIMK1 CMA1 ELK1 HR44 ZNF440 IL12A DPYSL4 CACNA1G GABRQ CHST3 PPP1R2C AMHR2 AGAP1 VAX2 GPR173 GJA3 CHRNE KCNQ2 CYLD CACNA1I ULK4 KCNG2 NEUROG2
SLC2A4 FSHR RBMXL2 INTS14 SNRNP35 H1-1 MKS1 KCNE1 ZNF41 APC OR10C1 WNT2B GABRA3 ZNF132 RPS15 RASSF8 GSC2 B9D2 UCP3 KIAA0087 CCNT2 SQSTM1 HS3ST3B1 CACNA1E STX6
SLC24A2 MAPK8 NECTIN1 ADAM20 OR1F2P TEX13A JAK3 S1PR2 ARHGEF16 ZMYM5 AMBRA1 IHH KRTAP2-4 ASMTL-AS1 MAGEC3 TCP11 GPT PRM2 CYP2D6 STK38 ACTG1 PDIA2 IL36A NLGN3 OMP
SNTG2 PCDHB17P XCR1 PAK1 FAM224A PPP1R13B CLASP2 OXCT2 ANKS1B IKZF4 GPR135 CDH20 PMS2P4 GLRA2 FOXN1 IGHG1 PHF2 RPS24 OTUD4 ALX3 RBM26 BAIAP2 RPLP0 PPIL6 ST8SIA3

Down-regulated or lower (300):
AQR, EEF1G, TAS2R14, PTGER3, PRKAR2A, TRIM48, SLC39A9, NPRL2, KRT8, MRPL20, ACTR5, PPP1CB, ACTR1B, ITSN1, B4GALT7, DCLK2, OR2H2, DIO3, CZIB, TUSC2, TAF1, GLP1R, IL13RA1, CCT8L2, TMEM143,
ZNF75D, GMPPB, CER1, FRK, RFPL3, C14ORF56, GNAT2, TMEM161A, RNLS, LOC100294145, CDC25C, PCDHGB5, CIAO1, TMED7, HCFC1, FOXD2, SLC35A2, ZNF471, NUDC, OR5I1, LINC00652, SCIN, CFAP69, POMT2, APOE,
RBPMS, FKBP8, MAML3, IGH, TMUB2, ADGRE5, SLC35E1, MLEC, TGOLN2, TMEM209, ARF4, PRO2964, TSR3, THPO, ARMC7, PCDHGA8, CACNA2D1, GRK6, HAVCR1, SLC7A4, MCFD2, NDUFAF5, PIGQ, DMTN, PKD1L1-AS1,
DCAF15, DBF4B, MYF5, XRCC2, CYB561D2, TAAR3P, MARCHF2, VEZT, SMC2, STUB1, SLC4A5, ATG10, MAP1LC3C, RPLP2, UMPS, TUBA3D, KIAA0894, RPS29, ZNF253, GP5, LARP7, DOK3, CYSLTR2, DDX23, GPATCH4,
LOC647070, IQCK, UFSP2, RPL35A, MAGT1, YIPF6, DLG4, RFPL2, OR7E24, TMPRSS5, C13ORF41, TBX6, LOC100128640, LIG3, HOXA4, PAFAH1B2, ZNF778, TWF2, ZNF76, LINC00474, FER1L4, FAM76A, FAM90A1, SSR1, INKA2,
SPTB, SHMT1, SLC22A14, VENTX, DIPK2B, YIPF2, IL21, HOXC5, THUMPD1, LOC100507164, CRCP, NF1, GNAS, PRAMEF10, OCLM, ZNF287, PRR34, SLC25A30, IL25, CRYBB2P1, LAS1L, BET1L, AAGAB, SLC35A3, SLC25A40,
HFE, CENPT, FLJ11292, DGCR11, SPIN2A, CACNG5, MC2R, ACADL, PDE1C, RORC, PSMB1, H2BC3, MFAP3, HRH4, XRCC6, PPIAL4A, GID8, KHDRBS2, SPAG11A, BRS3, RPS21, RPS6, LOC284244, ASF1B, GFER,
KIAA0319, INCENP, SNCG, OR7C2, UTF1, SIRT5, DCTD, LINC00574, SLC30A5, SYT12, TNFSF8, GPR153, CSN2, EIF2B3, APBA1, DAG1, PHF1, PMCH, HECW1, MYO19, TIMM8A, ALPK1, RPL3, CHRNA10, SORBS1,
CPS1-IT1, C19orf53, RPS13, POU6F1, PDE3A, PKDREJ, PTPN18, LPAR2, SYDE1, PCDHA2, MIR600HG, NCKIPSD, PIN4, WNT8B, MRPL39, TMEM212, UBQLN4, KSR1, MFN1, LINC01558, IL17A, GPR107, PSG11, FAM66D, RARB,
BUB1, KLF17P1, EMILIN2, RPS3, UBOX5, B9D1, EMC1, WSCD2, NR6A1, ZNF500, SIRT3, EPS15L1, TAS2R16, RWDD2A, RNF185, PRKACG, GRM6, UBA7, GUCA1B, F2RL3, TCP10L, OR6A2, PDIA5, CEP43, GMCL1,
TRGV5, PRDM11, ZNF205-AS1, DNAH2, ITGB3, GPX5, KCNIP2, HEMK1, TMX1, GRM8, SCAND2P, RPL13A, SLC28A1, RXRB, SPCS3, FAM186A, SCNN1G, ALMS1, AOC4P, PFN1, SEC23A, AGBL5, STAG3L4, DNAH3, PDE1B,
ZNF696, GGCX, ZIC4, DNASE2, CRX, OR12D2, OCEL1, BTD, UBE3B, CRELD1, SMIM7, ARL2BP, RECQL4, KIAA1654, FAM32A, MOGAT2, SIGLEC8, FSTL4, ACKR5, ARMCX4, SCNN1D, LIMS2, TAS2R1, BRME1, C6orf47

Gene list: CD97 knockdown 96h HEPG2
